# GPR25

Organism: Homo sapiens
Source: Harmonizome dataset LINCS L1000 CMAP CRISPR Knockout Consensus Signatures
Set type: gene perturbation
Association: gene-gene associations by differential expression of gene A following perturbation of gene B
Measurement: gene expression by L1000 assay

G protein-coupled receptor 25. This gene is intronless and encodes a member of the G-protein coupled receptor 1 family. G-protein coupled receptors are membrane proteins which activate signaling cascades as a response to extracellular stress. This gene has been linked to arterial stiffness. [provided by RefSeq, Nov 2012] (NCBI Entrez Gene Database, 2848)

Increased expression (250):
ANXA3, MAP7, HSPB1, S100A12, SLPI, S100A8, LTF, KRT7, DNAJA3, DEFA4, CEACAM8, TPD52L1, S100P, RND3, CD9, LCN2, S100A9, FOLR1, HTRA1, CRYAB, CA12, ZNF91, RBM34, ASCL1, CSTB,
MS4A3, SLC2A5, HTATIP2, H2BC5, BPI, CLIC3, WWC1, H2AC6, MET, SH3YL1, KLK5, SLC38A1, GALNT1, KRT14, MBL2, TACSTD2, NRCAM, HBD, CTSD, GADD45A, BCL2A1, ATP6V0E1, CLC, PODXL, ACTN1,
SAMSN1, RAB29, CYBA, PPBP, ALOX5AP, WIPI1, POU2AF1, CAMP, SERPINB5, MMP8, APOBEC3B, PMP2, ATF3, DHRS2, GPRC5A, STXBP2, BASP1, PRG2, CAPG, KCNJ15, AP1M2, GPX3, PDZK1IP1, RETREG1, EAF2,
CDKN1A, BAX, HMOX1, CRISP3, SCGB2A1, PTK2B, GALNT14, PGLYRP1, SLC17A3, PERP, RFTN1, PLAAT3, RAP2A, CLDN3, ACOT13, MLLT3, RHOB, MFAP3L, DAPK1, NCF1C, HSPA1A, FTH1, TRAPPC6A, KRT23, FAM107A,
RIDA, CDA, SGK1, ANXA4, FNDC3B, HERPUD1, BTG2, MICAL2, ATP6V1G1, PRTN3, BMP2, RIPK4, KLF5, RRAGC, SLC26A2, EZR, SIK1, CRK, PRSS8, PPA1, HEXB, ARG1, ALDH8A1, SEL1L3, MGAM,
IPO7, FCN1, SLC15A2, TPD52, EDN1, RNASE2, PTTG1IP, PITX3, MAP1LC3B, WASHC4, PARD3, LIMCH1, HAVCR1, SERPINB2, TPM4, VNN1, BMP7, PADI4, CXCL9, LAPTM4A, MOAP1, CGA, CAPN3, ZBED2, ELANE,
DUSP4, CLIC5, ANKRD11, FAM30A, MMP9, IL32, FABP7, RGS1, HCRTR1, CHD7, RALA, CTSV, TNFRSF17, CDS2, TNFSF4, PSAP, ZIC1, NPC1, ADD3, PLIN2, CA2, HSP90AA1, ZNF281, TSPO, LXN,
TRIM44, DEPTOR, ADM, MNAT1, CNIH4, NNMT, ERGIC2, TALDO1, MPO, NOTCH1, FAIM, PTPN3, TIPARP, PTER, TIMM22, FPR1, SWAP70, CCDC47, GPR137B, THEMIS2, GGT1, VCAM1, TRIP6, FAM120A, NCDN,
CCL15, COBLL1, PDIA3, TRAPPC3, ALCAM, PYGB, SRD5A1, RAD23B, PTP4A1, ATP8B4, PELI1, GSK3B, VAMP8, GAB2, RNASE3, BEX3, KIF5B, ZNF195, FOXG1, AMOTL2, ARL6IP5, PHYH, MSLN, PAQR6, QPCT,
KCNK12, FOLR3, IFNAR1, PIGP, CXCL13, EVI2A, KRCC1, TNNC1, OSBPL11, RHOF, CALML5, PMS2P5, SQSTM1, SLC31A2, ASS1, CCNC, NSA2, CDV3, LAPTM4B, GSTZ1, BBOX1, DDX6, DSP, RIT1, COL4A3

Decreased expression (249):
SSBP2 ACTG2 COL15A1 COG7 SFRP1 SERPINF1 RAMP1 AGR2 NID1 A2M LYZ CD99 FBLN1 ALDH1A1 COL4A5 SDC2 SRPX ADH1B PCOLCE TMSB15A MYH11 CNN1 COLEC12 COL3A1 APOD
WNT5A PDZRN3 BMP4 GSTT1 CHRDL1 RPS4Y1 FABP4 CASP2 TMX4 TNC COL14A1 IGFBP5 PDGFRL FGF13 CADPS2 MT1E OAS2 CTSC ASPN REG1A ALDH1A2 APLP2 SYT1 COL6A3 LAMA4
COL5A2 SPARC NES NTS SELENOP LHFPL6 SORBS1 RGCC PCSK5 TUBB2A TGFBI ADO CD302 PLAT REG3A C7 CHN1 TBX3 CFD ANXA5 ANPEP CD209 GREM1 IGF1 STC1
DPYD MGP ALDH1A3 RANBP1 DLK1 CTNNB1 PCGF2 PBX1 TFF3 CDC45 ENPP2 NELL1 DES COL1A1 CST3 NR2F1 MAOA CHN2 MSANTD2 MX1 SPRED2 SLIT2 CPQ NBEA IL1R1
ACTA2 LRP1 TMC5 CREB3L1 HSD11B1 GAS1 PTGER3 CDKN2C WDTC1 PLA2G2A SYNM C1QTNF3 OPHN1 FABP5 FASN DPT COL1A2 NAV3 SRSF1 OSR2 ACKR1 TOX3 MX2 MAB21L2 PER2
IRS1 PRR15L OLFML3 RNPS1 SHC1 FRZB LRIG1 RARRES1 PRDX2 POLE2 GOLGA8A CFH HMGB3 SERPINB6 SVEP1 NAAA LDB2 EFEMP1 KDM5D FAT4 SPA17 CCL13 OGFOD3 OGN HAT1
CES1 PRKAR2B RBBP4 FILIP1L GLT8D2 NELL2 MAP2K6 FKBP5 CD36 NDN CD1C SIDT2 SERPINE2 TGFBR3 SPON2 SELENBP1 DHRS11 FOXF1 SSPN CEACAM5 SEMA3A NHS LMOD1 CXCR4 KANK2
XPO7 AKR1C1 TMEM47 TGFBR2 AOC3 HOXB2 ANG MFAP4 PGC HDAC1 CCL11 UBE2E3 IFI44L MEIS2 SLC44A4 GDE1 HEPH CH25H HMGB2 TSPAN7 PDGFRA RTN1 MDK SLC16A1 SERPINA5
MEIS1 AGTR1 ZNF652 MOXD1 GYPC FMOD DAXX ACOT7 TRIB2 TPM2 ADAMTS5 SYBU TUBA1A AKR1C2 NUSAP1 C1R SAMHD1 KCNJ2 ITGA4 ADH1C JADE2 PEG3 BAG2 HOXC6 REG1B
RAI2 PLN HIC2 ZEB2 TMT1A ABCC3 GSN MATN2 SERPINA1 MMP3 EGR2 PDGFD SEMA3C VWF RPL10 DNPEP ATXN1 COL4A6 NMU RAB20 DYNC2H1 TWIST1 DIPK1A COL6A1

Link: https://ncbi.nlm.nih.gov/gene/2848
